Organism: Homo sapiens
Source: Enrichr library LINCS L1000 Chem Pert
Set type: genes differentially expressed after treatment with a drug or compound
Resource: https://clue.io/

Up-regulated or higher (47):
ZNF10, IMPG1, DSP, ATP6V0C, CLCNKB, PSMB5, VEGFA, TDRD3, CHML, TAPBPL, SIGLEC8, IGHMBP2, TAF6, EPRS1, NPAS2, YME1L1, APOOL, PCBD1, IFT122, ADAM10, NRG1, CYP2E1, RBKS, TJAP1, KDM3A,
ADGRG1, SYNRG, PTMA, CD40, SFRP1, CAST, DNMT1, JMJD6, MLEC, FSD1, ATP2B3, SPICE1, TXNRD1, CYP2J2, PRKX, EXOSC4, AAK1, ASPN, MEAK7, APMAP, INO80B, GNL3L

Down-regulated or lower (29):
ZSCAN16, ABCA5, BPESC1, ITGB3, ABCA6, CEP135, ARHGAP25, APEH, DLEC1, ZNF839, ZYX, ADCK2, CENPM, ADRB3, BCR, BTC, ZPBP, ST3GAL6, ZRSR2, NR2F6, ESS2, ZZEF1, AP1M2, HCG4, ZSCAN12,
ADRA1A, QTGAL, PNLIPRP2, ARRB2

Set: CPC005 A375 24H-nicotine ditartrate-10.0
